CPC007 MCF7 24H-stock2s-51049-10.0
Homo sapiens, Enrichr library LINCS L1000 Chem Pert

Set type: genes differentially expressed after treatment with a drug or compound
Resource: https://clue.io/

Up-regulated or higher (29):
- ITGBL1 (integrin subunit beta like 1)
- LOXL1 (lysyl oxidase like 1)
- HUNK (hormonally up-regulated Neu-associated kinase)
- DUSP6 (dual specificity phosphatase 6)
- IL16 (interleukin 16)
- ASB4 (ankyrin repeat and SOCS box containing 4)
- KDM5B (lysine demethylase 5B)
- GUF1 (GTP binding elongation factor GUF1)
- PPFIBP2 (PPFIB scaffold protein 2)
- DICER1 (dicer 1, ribonuclease III)
- TM4SF1 (transmembrane 4 L six family member 1)
- UBR7 (ubiquitin protein ligase E3 component n-recognin 7)
- PATJ (PATJ crumbs cell polarity complex component)
- ADK (adenosine kinase)
- HNRNPA3 (heterogeneous nuclear ribonucleoprotein A3)
- BTN2A2 (butyrophilin subfamily 2 member A2)
- IER3IP1 (immediate early response 3 interacting protein 1)
- FAM234B (family with sequence similarity 234 member B)
- JUN (Jun proto-oncogene, AP-1 transcription factor subunit)
- LOX (lysyl oxidase)
- PPIA (peptidylprolyl isomerase A)
- NRXN2 (neurexin 2)
- TCP10L (t-complex 10 like)
- AGPAT1 (1-acylglycerol-3-phosphate O-acyltransferase 1)
- CDK10 (cyclin dependent kinase 10)
- PCLAF (PCNA clamp associated factor)
- CTTN (cortactin)
- PRPF4 (pre-mRNA splicing tri-snRNP complex factor PRPF4)
- ARL2BP (ARF like GTPase 2 binding protein)

Down-regulated or lower (24):
AJAP1 AMPH APOF ARHGAP35 ASMT ATP7A BCAT1 CASP10 CD7 CDK7 CHRNG CIAO3 CLCN7 DNTTIP2 ESRRA FAM184A H3C11 HADHA MNAT1 SLC38A6 SOD2 SPINK2 SRC TM9SF3
